Tamsulosin
Homo sapiens, Enrichr library LINCS L1000 Chem Pert Consensus Sigs

Set type: genes differentially expressed after treatment with a drug or compound
Resource: https://maayanlab.cloud/sigcom-lincs/#/Download

Up-regulated or higher (249):
ABCC5, ABLIM1, ACAT2, ACKR3, ACSBG1, ACSS3, ACTA2, ADD3, ADGRE5, ADM, AFP, AK4, AKR1B10, AKR1C1, AKR1C3, ALCAM, ALOX5AP, APOA1, APOL1, AQP4, AREG, ASH2L, ASRGL1, ATP1A1, ATP5PD,
C4BPA, CALML3, CBR3, CCNB2, CCND2, CCNF, CD14, CD300A, CD44, CD59, CD99, CDH1, CEMIP, CFH, CHI3L1, CHST15, CLDN10, CNR1, COL1A2, COL3A1, CPE, CPS1, CRIP1, CSRP1, CSRP2,
CX3CR1, CXCL8, CYBA, CYP4F3, CYTIP, DACT1, DAZAP2, DDX3Y, DEFB1, DEPP1, DIO2, DLD, DMAC2L, DMBT1, DNAJB1, DPYSL3, DSG1, DUSP1, E2F2, EFNA1, EIF1AY, ELOVL2, ELP4, ENO1, EPCAM,
FABP1, FBXL12, FCGBP, FERMT1, FGFR3, FPR1, FST, FTH1, GASK1B, GCLM, GINS2, GJA1, GLCE, GLO1, GLUL, GMDS, GNAI1, GPX2, GSTO1, HACD3, HERPUD1, HMGB2, HOPX, HP, HSD17B8,
HSPA1A, HSPA6, HSPA8, HSPD1, HTATIP2, IFI27, IFITM1, IGFBP1, IGFBP5, IVNS1ABP, JMJD6, JUP, KCNE4, KCNJ15, KDM3A, KDM5D, KRT19, KRT5, KRT6A, KRT6B, KYNU, LAP3, LASP1, LY6D, MAFB,
MAP7, MAPK13, MCM2, MCTS1, METRN, MMP1, MMP10, MMP12, MS4A4A, MS4A6A, MSH2, MTCH1, NAMPT, NEBL, NINJ2, NOLC1, NR4A2, NUP37, NUP85, OAS2, PCLAF, PCNA, PCSK1, PDE4B, PDGFRA,
PDK3, PECR, PEG3, PERP, PFKFB3, PGAM1, PGK1, PIPOX, PLBD1, PLEKHM1, PLSCR1, PPA1, PPIH, PRC1, PRDX2, PRDX4, PRKCH, PTHLH, PTPRN2, PTTG1, QDPR, RAB25, RAD51, RBBP4, RBP1,
RPA3, RPS4Y1, RRM2, S100A2, S100A7, SAT1, SCG5, SCGB2A1, SCRG1, SELENOP, SERPINA1, SERPINA3, SERPINB1, SERPINB4, SERPINB5, SERPINB6, SERPINE2, SFN, SFPQ, SIK1, SKP1, SLA, SLC2A3, SLC39A4, SLC39A8,
SLC7A11, SLCO1B3, SNRPB, SOD1, SORD, SORL1, SPC25, SPINK4, SPP1, SRPX2, ST18, SUMO3, TACSTD2, TAF9B, TCEAL9, TCP1, TF, TFF3, TFPI, THBS2, THY1, TK1, TLR4, TMEM14A, TMEM176B,
TMPRSS4, TOX, TOX3, TPGS2, TRIM29, TSPAN5, TSPAN8, TUBA4A, TUBB, TUBB2A, TUBB3, TUFT1, TXN, TYMS, UBE2C, UBQLN2, UBR7, VCAN, VNN1, WNT5A, XRCC5, ZNF207, ZNF586, ZWINT

Down-regulated or lower (241):
SCUBE2, ZBTB18, MAP9, RELB, GALNT7, SLC16A1, TSPAN4, NXN, FLVCR2, GUCY1A1, RETREG1, CX3CL1, PXN, EHD2, RBM34, GRINA, MSMB, IFT57, NVL, ANKRD11, MTCL1, CARM1, HPS4, SUGCT, LTF,
ACTA1, BRD4, PACSIN2, RND3, GSDME, PIEZO2, FBN2, SLC6A8, JCHAIN, FHL1, PDLIM7, CLMN, TIMM9, HMG20B, EYA1, TNFRSF21, SLC30A1, AP2A2, ZZEF1, ADARB1, CYP1B1, ADCY9, LTBR, PRSS8, PLCB1,
SLC4A2, CAPN6, DCAF10, SRRM2, CCN3, CD70, ZYX, HNRNPUL1, ZNF45, TFPI2, ZNF354A, CLTCL1, COL9A2, SLC26A2, STAB1, E2F5, MS4A1, ZSWIM8, PHYH, STUB1, ZNF195, CLC, RBBP6, ERBB3, NELL1,
LRP5, KRT81, DES, KIAA0753, WIPI1, LPP, ADO, HACD1, NETO2, CES2, HOMER3, RAD23B, FAM110B, SYT1, ARNT2, SFRP1, MIA, PRAME, FRY, CCDC86, TCF4, PPBP, COG7, ACADVL, PRKCZ,
EGR1, TSPAN15, GNAS, CCL5, SEPHS2, PRKCA, ZNF281, HSPA4, EIF4G3, IARS2, CLIC5, GRB14, PYCARD, POLR1D, USP13, ADH1B, PTGDS, MLF2, CSK, ASS1, SERINC5, TLN1, LPAR2, CLCN7, POU2AF1,
PHACTR2, PCLO, MET, ACTN4, CA3, TIMP3, ANKRD10, ANPEP, PLXNB2, DEGS1, SMTN, PGGHG, NGLY1, MAGEA4, RNPEP, FBLN1, CD19, TGFBI, TPP1, ALOX15B, CXCL13, PIK3C2B, FABP4, SPOP, ORAI3,
TGFB1, SMC1A, TRPM4, PKD2, NOTCH1, SEMA3C, PTPRM, XYLT1, GPNMB, TCF7L1, CIAO3, PAM16, SOX11, PIK3CD, IL32, PLVAP, MICAL1, PILRB, PNMA8A, ADCY1, TKTL1, GLS, LIMA1, LRRC8D, MAZ,
RBM26, SVIL, CCNB1IP1, PTGER3, TNNI2, ABCC3, RBCK1, TTC39A, MICU2, COQ8A, COL4A5, TNNC2, NGFR, DNAJA3, MRPS2, ZNF768, GDF15, TPM2, VGF, OLFML2A, LTB, MGRN1, ZIC1, ADAT1, GABBR1,
MICALL1, CSF2RB, GATA2, TNS1, RTN2, CYP1A1, STK10, INPP4B, SLC3A1, CKM, PRUNE2, KLHL9, TLE4, RRS1, CD81, CHKB, SUPV3L1, NFATC3, MYBPC1, TRIB3, ARG2, EDEM1, PRSS3, AQP3, OPN3,
SLC6A15, SIRT3, BIRC7, GOLM1, NPIPA1, HSPG2, CLIP2, USP47, WWC2, SMG7, RNF167, DENND1B, PPP1R13B, SORBS3, CELSR1, AGRN
